# Sinomenine_NCI-H460

Organism: Homo sapiens
Source: Harmonizome dataset Tahoe Therapeutics Tahoe 100M Perturbation Atlas
Set type: drug perturbation
Association: gene-drug perturbation associations by differential expression of gene following drug perturbation
Measurement: gene expression by RNA-seq

Sinomenine perturbation in NCI-H460 cell line (Tahoe Therapeutics)

Increased expression (100):
PM20D1, DST, HSP90B1, MAML3, KYNU, EFNA5, PSD3, ADAMTS6, INTS6, MDM2, SMOC1, DNER, SMAD2, HERC4, PCBP3, RAD51B, COL4A6, LIMCH1, PDE10A, FMNL2, ZSWIM6, AGAP1, AP1S3, PTEN, EXOC4,
IMMP2L, ASH1L, HDAC4, FNIP1, AUTS2, VCL, MKLN1, NPAS2, COL8A1, MCL1, CSGALNACT1, TBC1D8, MBD5, CUX1, ASCC3, MACF1, PRKCA, TOP1, PDE7B, RABGAP1L, ZCCHC7, ATM, ADGRB3, GPC6, SLC44A1,
HSPA5, MYPN, OGDH, EVA1C, KCNMA1, CLIP1, ERC1, ZNF638, CTBP2, COPA, PTPRG, P4HB, MT2A, N4BP2L2, PRKN, PDIA4, SDCCAG8, MMAB, ATXN1, NHS, NEDD4L, IGFBP3, GDA, FLRT2, KDM4C,
TRIP11, AEBP2, SSH2, TANC2, ATP2B1, AKAP13, XKR6, DPYD, NRDC, GRAMD1B, PLEKHA5, CDK13, SH3KBP1, MON2, FNDC3B, TTC3, WWTR1, DLGAP1, LPP, SNCA, ARHGEF28, SLC35F3, PBX1, GIGYF2, UTY

Decreased expression (100):
FN1, NAMPT, CDH11, CD55, PTMA, MYOF, CDH13, TXNRD1, P3H2, TFPI2, TM4SF1, DPP10, CXCL8, CYP1B1, CD109, NRCAM, NEK7, PDE4D, ADGRD1, RASSF8, TMSB10, HSPD1, SOX4, RPLP1, PDE3A,
RPL35A, TGFBI, VIM, EIF1, LSAMP, RPS24, SPAG9, SEMA3A, SPOCK1, NCOA7, WARS1, TPT1, RPS6, RTN4, EZR, RPL26, COL5A2, SLC2A3, FTH1, UNC5D, RPL38, DGKD, RGS2, BASP1, PITPNC1,
PRSS23, GAPDH, TNPO1, RPL12, TMX4, ERC2, FTL, OASL, SERPINB2, ASPH, INHBA, ANXA5, UGCG, RPL31, CCDC68, ANXA2, SPTBN1, PTPN12, LOC112694756, TBXT, CACNA2D3, PPP1R3C, AGFG1, TPM4, MAP3K2,
KPNB1, ITGB1, SLC38A1, RBM39, NDRG1, RPS2, RPL37A, MATR3, RPS19, SLC7A11, IER3, OSMR, RPL36A, NALF1, PRKD3, RPL34, NAP1L1, KDM3A, ALPK2, ABL2, PJA2, SAMD4A, IFIH1, DDIT4, B2M
